# PLPBP

Organism: Homo sapiens
Source: Harmonizome dataset LINCS L1000 CMAP CRISPR Knockout Consensus Signatures
Set type: gene perturbation
Association: gene-gene associations by differential expression of gene A following perturbation of gene B
Measurement: gene expression by L1000 assay

pyridoxal phosphate binding protein (NCBI Entrez Gene Database, 11212)

Increased expression (248):
HSPA1A, GNAS, GNG11, GOLGA8A, RNPS1, KDM5D, NOTCH2NLA, IRS2, PEG10, ATP6V1C1, TXNDC9, SLC38A1, CD55, TFPI2, MET, HOXC10, TENT5A, ZBTB18, BTF3P11, SNX13, ATP9A, SSX1, NBPF10, MARCHF6, GOLM1,
FRS2, MAGEA3, EGR1, EIF1AY, TSC22D1, DDX3Y, CYP1B1, ABHD3, ASS1, DEPTOR, CES1, PCP4, RAD23B, NR3C1, ITGB1BP1, HIRA, PLCB4, EIF5B, NOTCH2, PHACTR2, G6PD, ASXL2, PDE8B, PCLO, PDE10A,
ZNF532, CADM1, MAOA, FOXF2, PIAS1, LYST, HSPB8, PPARG, TBC1D31, FIS1, THSD7A, NCAM1, TPSAB1, SPTAN1, VEGFD, REV1, SYNM, CUX1, MYC, FNDC3A, TIMP1, EML4, ANKRD12, KRT18, RBPMS,
ITPR1, ASNS, IKBKE, ORM1, SLIT2, LCP1, RTN4, LSM5, GTF2I, SLC1A3, MT1M, FKBP4, NPTX2, TRIB3, IFT57, DRAM1, PRRC2C, MSH2, NBEA, RAB13, SENP6, CTSZ, TSPYL5, CPM, INPP5A,
DUSP2, GBA1LP, DYRK2, ELOB, SERPING1, NKX2-1, TIPARP, DERL1, FAM110B, LOC283683, MELTF, HSPA5, USP47, STC2, KPNA4, ATP6V0A1, HSPH1, GADD45A, CD63, SS18, LRP8, CRABP1, KLHDC10, ZBTB16, INPP4B,
DNAJC2, ATP2B1, TMEM158, CPD, UPF3A, TSPO, PHIP, C1orf56, SLC7A11, PHTF1, DNMT1, ZWILCH, GDE1, SASH1, GPNMB, SDC2, DNMBP, PRKAA1, SLCO4A1, ARMCX3, PAEP, RPS6KA3, NIPBL, PPFIA1, ZNF12,
TNFRSF21, BAG2, RAP1GAP, PLIN1, SETBP1, PMAIP1, CPE, H2AC8, MOB4, ARHGAP44, CTSA, CNOT4, ADCY9, ERO1B, GSPT1, ADAM9, MAP3K5, GCLM, CXCL8, SLC18A1, RANBP2, CLPX, UBR5, ZNF43, ZNF318,
TMEM43, SORBS2, WDR19, MYCBP2, KTN1, MRPS2, CITED1, CFD, RUFY3, ANKRD28, FOXJ3, KLF9, FHL1, ARGLU1, DUSP10, ELAPOR1, SCARB2, GPATCH2, ZC3H11A, NTM, TG, CEP170, DRAP1, MS4A3, DHRS2,
MDM2, TPP2, CPSF6, FOXD1, NIBAN1, ACKR1, ELMO1, AFTPH, CEP350, APOLD1, ADNP, RSRC2, SLC30A1, ACSL1, YAF2, KRT15, ANKRD10, GFPT1, GLIPR1, IGSF1, FAM117A, GLA, ATAD2, APLP2, USP9Y,
DGKD, ANKRD17, CREBBP, SLC2A6, SNRNP200, SLC25A13, PDE3B, GATAD2A, PTN, PLAAT1, ZFC3H1, CD52, ATF3, MED17, EPAS1, WBP11, DCLK1, SIK1, BTBD3, IL6, FUCA1, ATP5F1E, SRSF10

Decreased expression (250):
EIF5A, GJA1, F2RL1, BPHL, THBS1, SELENOP, PUF60, KLK6, CDH1, GAS1, IFITM1, SNCA, TNFSF10, PHLDA1, ZNF185, SPINT2, ALCAM, GMDS, SCNN1A, IFITM2, CST1, FXYD3, SLC25A46, CASP1, RAB25,
LMCD1, AQP3, IGFBP2, CEACAM5, CEACAM6, H1-10, ADD3, ACTA2, PDGFRA, CHST15, PIN1, CLTB, HTRA1, HEPH, SLC27A2, IGLL1, SPARC, SH3YL1, ACTN1, HNRNPL, PSMB9, TSPAN8, FSCN1, UFM1, CX3CR1,
GPX2, CRIP1, MMP12, RARRES1, ICAM2, CARHSP1, NTS, PLLP, IFI6, IFI27, TNFAIP2, GRB7, EFEMP1, DHRS7, TRIB2, NPIPB3, TUBB2A, ANXA6, ID3, CSTA, LAPTM5, VCAN, PLK1, LXN, ID4,
CLEC7A, AEBP1, SCGB2A1, ARID4A, COL11A1, RRS1, C7, ACKR3, PLAT, SIVA1, DDIT4, HCLS1, IRF1, AGTR1, SNHG32, SELL, MAL, IMPDH2, IL2RG, DCN, SERINC5, AHNAK2, ITGB4, VCAM1, DCXR,
SIGIRR, MYH10, MME, STEAP1, BGN, RIPK4, PFKL, SMC1A, BACE2, SLC39A4, PRKD1, NUTF2, ANXA3, SRPX, NDRG1, GUCY2C, ASRGL1, NEBL, AK4, NSDHL, FLNA, TP53, SERPINB6, KLK5, NOTCH1,
SDC1, PLEKHB1, ENOPH1, CTSS, LEF1, TPM4, MMP11, CTSV, EPHB2, EPYC, PRUNE2, HOXB7, NDN, LAMP5, RPP40, SMARCD2, EVI2A, TIMM9, FERMT2, SREBF1, LTF, IRF7, GCH1, CDC20, CSF2RB,
PRKCQ, COG7, IFRD2, TMEM47, TJP2, MUC16, LTBP1, CASP10, BLVRB, RASSF2, TSPAN15, G3BP1, SRPX2, HOXB6, LGALS9, BIRC3, DPEP1, NPY1R, GBP1, DIPK1A, UGDH, OPTN, PEPD, SPR, PSMB8,
CXCL12, EIF4EBP1, CDK18, SEMA4D, NQO2, MDK, TADA2A, MX2, FN1, PYGB, ELF3, BIRC5, CALML5, PIP5K1B, KLK8, IFI44L, SERPINA1, WWTR1, RGS4, DNTT, PTPRN2, SNX17, COLEC11, IL10RB, CLIP2,
S100A14, PALMD, AHCY, COL4A5, AOX1, LCP2, RCAN1, MFAP2, VPREB1, MTA1, GRAMD1C, REEP5, ENO2, BTN3A1, CCNB1IP1, LGALS3BP, EEF1A2, C2CD5, GBA3, CALB1, UBE2G2, VSNL1, KLK10, HILPDA, THY1,
CYFIP2, FA2H, HSD17B8, LIG1, IFITM3, PWP1, APOBEC3G, KCNQ1, SYNJ2, VNN1, TAGLN, SERPINB9, VPS37B, INAVA, PDLIM1, RNASET2, TACSTD2, DAPK1, CD86, GATA3, MAST4, LHFPL6, RLIG1, QKI, F2R

Link: https://ncbi.nlm.nih.gov/gene/11212
